Set: Ribociclib
Species: Homo sapiens
Database: Enrichr library Proteomics Drug Atlas 2023
Set type: proteins whose abundance changes after treatment with a compound
Resource: https://www.nature.com/articles/s41587-022-01539-0

Up-regulated or higher (148):
- ABAT (4-aminobutyrate aminotransferase)
- ABCD1 (ATP binding cassette subfamily D member 1)
- ABLIM2 (actin binding LIM protein family member 2)
- AHNAK2 (AHNAK nucleoprotein 2)
- ALDH1A3 (aldehyde dehydrogenase 1 family member A3)
- ALDH3B1 (aldehyde dehydrogenase 3 family member B1)
- ALS2CL (ALS2 C-terminal like)
- APOL2 (apolipoprotein L2)
- ARSD (arylsulfatase D)
- ARVCF (ARVCF delta catenin family member)
- ASIC1 (acid sensing ion channel subunit 1)
- BAIAP3 (BAI1 associated protein 3)
- BCOR (BCL6 corepressor)
- C2CD3 (C2 domain containing 3 centriole elongation regulator)
- CCND1 (cyclin D1)
- CCNE1 (cyclin E1)
- CD63 (CD63 molecule)
- CDK18 (cyclin dependent kinase 18)
- CDK4 (cyclin dependent kinase 4)
- CDK6 (cyclin dependent kinase 6)
- CEMIP (cell migration inducing hyaluronidase 1)
- CHKB (choline kinase beta)
- CHRD (chordin)
- CLSTN3 (calsyntenin 3)
- CMIP (c-Maf inducing protein)
- CPA4 (carboxypeptidase A4)
- CRYL1 (crystallin lambda 1)
- CTH (cystathionine gamma-lyase)
- CUL7 (cullin 7)
- CUL9 (cullin 9)
- CYBA (cytochrome b-245 alpha chain)
- CYP1A1 (cytochrome P450 family 1 subfamily A member 1)
- CYP24A1 (cytochrome P450 family 24 subfamily A member 1)
- DAB2 (DAB adaptor protein 2)
- DENND3 (DENN domain containing 3)
- DENND5B (DENN domain containing 5B)
- DHRS1 (dehydrogenase/reductase 1)
- DISP2 (dispatched RND transporter family member 2)
- DNASE1L1 (deoxyribonuclease 1 like 1)
- DOCK4 (dedicator of cytokinesis 4)
- ELMO3 (engulfment and cell motility 3)
- ENPP5 (ectonucleotide pyrophosphatase/phosphodiesterase family member 5)
- EPHX2 (epoxide hydrolase 2)
- EVPL (envoplakin)
- FBXL2 (F-box and leucine rich repeat protein 2)
- FBXL8 (F-box and leucine rich repeat protein 8)
- FBXW8 (F-box and WD repeat domain containing 8)
- GALT (galactose-1-phosphate uridylyltransferase)
- GATA2 (GATA binding protein 2)
- GLRX (glutaredoxin)
- GNPAT (glyceronephosphate O-acyltransferase)
- GPRC5A (G protein-coupled receptor class C group 5 member A)
- HID1 (HID1 domain containing)
- IFIH1 (interferon induced with helicase C domain 1)
- IFITM3 (interferon induced transmembrane protein 3)
- IGFBP6 (insulin like growth factor binding protein 6)
- ITGB4 (integrin subunit beta 4)
- KLK6 (kallikrein related peptidase 6)
- L1CAM (L1 cell adhesion molecule)
- LAMB2 (laminin subunit beta 2)
- LARGE2 (LARGE xylosyl- and glucuronyltransferase 2)
- LRRC41 (leucine rich repeat containing 41)
- LTBP3 (latent transforming growth factor beta binding protein 3)
- LYRM1 (LYR motif containing 1)
- LYST (lysosomal trafficking regulator)
- MEGF8 (multiple EGF like domains 8)
- MIMS2 (mitochondrial inner membrane structural 2)
- MKNK2 (MAPK interacting serine/threonine kinase 2)
- MR1 (major histocompatibility complex, class I-related)
- MROH6 (maestro heat like repeat family member 6)
- MSLN (mesothelin)
- MSRB2 (methionine sulfoxide reductase B2)
- MVP (major vault protein)
- NEBL (nebulette)
- NEU1 (neuraminidase 1)
- NIPSNAP3A (nipsnap homolog 3A)
- NPTXR (neuronal pentraxin receptor)
- NR3C1 (nuclear receptor subfamily 3 group C member 1)
- NR4A2 (nuclear receptor subfamily 4 group A member 2)
- NRBP2 (nuclear receptor binding protein 2)
- NUDT18 (nudix hydrolase 18)
- OPTN (optineurin)
- PAQR7 (progestin and adipoQ receptor family member 7)
- PBXIP1 (PBX homeobox interacting protein 1)
- PCDH1 (protocadherin 1)
- PCMTD1 (protein-L-isoaspartate (D-aspartate) O-methyltransferase domain containing 1)
- PCMTD2 (protein-L-isoaspartate (D-aspartate) O-methyltransferase domain containing 2)
- PDCD4 (programmed cell death 4)
- PIK3CD (phosphatidylinositol-4,5-bisphosphate 3-kinase catalytic subunit delta)
- PITPNM1 (phosphatidylinositol transfer protein membrane associated 1)
- PITPNM2 (phosphatidylinositol transfer protein membrane associated 2)
- PLCD1 (phospholipase C delta 1)
- PLD1 (phospholipase D1)
- PLD3 (phospholipase D family member 3)
- PLEKHA2 (pleckstrin homology domain containing A2)
- PLEKHB1 (pleckstrin homology domain containing B1)
- PLEKHG5 (pleckstrin homology and RhoGEF domain containing G5)
- PPARG (peroxisome proliferator activated receptor gamma)
- PPIC (peptidylprolyl isomerase C)
- PPL (periplakin)
- PRMT2 (protein arginine methyltransferase 2)
- PTGES (prostaglandin E synthase)
- PTK6 (protein tyrosine kinase 6)
- PXDN (peroxidasin)
- RASAL1 (RAS protein activator like 1)
- RBL2 (RB transcriptional corepressor like 2)
- RETSAT (retinol saturase)
- RMDN2 (regulator of microtubule dynamics 2)
- S100A4 (S100 calcium binding protein A4)
- SARDH (sarcosine dehydrogenase)
- SCG2 (secretogranin II)
- SEMA3B (semaphorin 3B)
- SEMA3C (semaphorin 3C)
- SEMA4G (semaphorin 4G)
- SERPINB1 (serpin family B member 1)
- SGSH (N-sulfoglucosamine sulfohydrolase)
- SIDT2 (SID1 transmembrane family member 2)
- SLC2A1 (solute carrier family 2 member 1)
- SLC43A2 (solute carrier family 43 member 2)
- SLC67A1 (solute carrier family 67 member 1)
- SLFN5 (schlafen family member 5)
- SPATA20 (spermatogenesis associated 20)
- STAT2 (signal transducer and activator of transcription 2)
- SULT1A1 (sulfotransferase family 1A member 1)
- SULT1A3 (sulfotransferase family 1A member 3)
- SUSD2 (sushi domain containing 2)
- SYNPO (synaptopodin)
- SYTL1 (synaptotagmin like 1)
- TDG (thymine DNA glycosylase)
- TFDP2 (transcription factor Dp-2)
- THSD4 (thrombospondin type 1 domain containing 4)
- TJP3 (tight junction protein 3)
- TM7SF2 (transmembrane 7 superfamily member 2)
- TMC4 (transmembrane channel like 4)
- TNFRSF6B (TNF receptor superfamily member 6b)
- TNS4 (tensin 4)
- TOM1L2 (target of myb1 like 2 membrane trafficking protein)
- TPRG1L (tumor protein p63 regulated 1 like)
- TRIM2 (tripartite motif containing 2)
- TSPAN3 (tetraspanin 3)
- TST (thiosulfate sulfurtransferase)
- TTC38 (tetratricopeptide repeat domain 38)
- TUBB4A (tubulin beta 4A class IVa)
- UROS (uroporphyrinogen III synthase)
- WIPI1 (WD repeat domain, phosphoinositide interacting 1)
- ZBED2 (zinc finger BED-type containing 2)
- ZCCHC24 (zinc finger CCHC-type containing 24)
- ZER1 (zyg-11 related cell cycle regulator)

Down-regulated or lower (147):
- AEN (apoptosis enhancing nuclease)
- ANLN (anillin, actin binding protein)
- APOBEC3B (apolipoprotein B mRNA editing enzyme catalytic subunit 3B)
- ARHGAP11A (Rho GTPase activating protein 11A)
- ARHGAP19 (Rho GTPase activating protein 19)
- ASPM (assembly factor for spindle microtubules)
- ATAD2 (ATPase family AAA domain containing 2)
- ATAD5 (ATPase family AAA domain containing 5)
- AURKB (aurora kinase B)
- AZIN1 (antizyme inhibitor 1)
- B2M (beta-2-microglobulin)
- BARD1 (BRCA1 associated RING domain 1)
- BIRC5 (baculoviral IAP repeat containing 5)
- BRCA1 (BRCA1 DNA repair associated)
- BUB1 (BUB1 mitotic checkpoint serine/threonine kinase)
- CCDC170 (coiled-coil domain containing 170)
- CCNA2 (cyclin A2)
- CCNB1 (cyclin B1)
- CCNB2 (cyclin B2)
- CDC20 (cell division cycle 20)
- CDC25C (cell division cycle 25C)
- CDC45 (cell division cycle 45)
- CDCA2 (cell division cycle associated 2)
- CDCA3 (cell division cycle associated 3)
- CDCA5 (cell division cycle associated 5)
- CDCA7 (cell division cycle associated 7)
- CDCA8 (cell division cycle associated 8)
- CDKN3 (cyclin dependent kinase inhibitor 3)
- CDT1 (chromatin licensing and DNA replication factor 1)
- CENPE (centromere protein E)
- CENPF (centromere protein F)
- CENPM (centromere protein M)
- CENPN (centromere protein N)
- CENPO (centromere protein O)
- CENPP (centromere protein P)
- CENPQ (centromere protein Q)
- CENPU (centromere protein U)
- CHAC1 (ChaC glutathione specific gamma-glutamylcyclotransferase 1)
- CHEK1 (checkpoint kinase 1)
- CIT (citron rho-interacting serine/threonine kinase)
- CKAP2L (cytoskeleton associated protein 2L)
- CLSPN (claspin)
- CNTRL (centriolin)
- DCLRE1A (DNA cross-link repair 1A)
- DEPDC1B (DEP domain containing 1B)
- DIAPH3 (diaphanous related formin 3)
- DLGAP5 (DLG associated protein 5)
- DNPH1 (2'-deoxynucleoside 5'-phosphate N-hydrolase 1)
- DONSON (DNA replication fork stabilization factor DONSON)
- DUSP5 (dual specificity phosphatase 5)
- ESPL1 (extra spindle pole bodies like 1, separase)
- EXO1 (exonuclease 1)
- FAM111B (FAM111 trypsin like peptidase B)
- FBXO5 (F-box protein 5)
- FHIT (fragile histidine triad diadenosine triphosphatase)
- FOSL1 (FOS like 1, AP-1 transcription factor subunit)
- FOXM1 (forkhead box M1)
- G2E3 (G2/M-phase specific E3 ubiquitin protein ligase)
- GAS2L3 (growth arrest specific 2 like 3)
- GIN1 (gypsy retrotransposon integrase 1)
- GINS4 (GINS complex subunit 4)
- GMNN (geminin DNA replication inhibitor)
- GTSE1 (G2 and S-phase expressed 1)
- H1-2 (H1.2 linker histone, cluster member)
- H1-3 (H1.3 linker histone, cluster member)
- H1-4 (H1.4 linker histone, cluster member)
- H1-5 (H1.5 linker histone, cluster member)
- H3C1 (H3 clustered histone 1)
- HELLS (helicase, lymphoid specific)
- HJURP (Holliday junction recognition protein)
- HLA-F (major histocompatibility complex, class I, F)
- HMMR (hyaluronan mediated motility receptor)
- IFRD1 (interferon related developmental regulator 1)
- INCENP (inner centromere protein)
- IQGAP3 (IQ motif containing GTPase activating protein 3)
- ITGB3BP (integrin subunit beta 3 binding protein)
- KIF11 (kinesin family member 11)
- KIF18B (kinesin family member 18B)
- KIF20A (kinesin family member 20A)
- KIF20B (kinesin family member 20B)
- KIF22 (kinesin family member 22)
- KIF23 (kinesin family member 23)
- KIF2C (kinesin family member 2C)
- KIF4A (kinesin family member 4A)
- KIFC1 (kinesin family member C1)
- KLF4 (KLF transcription factor 4)
- KMT5A (lysine methyltransferase 5A)
- KNL1 (kinetochore scaffold 1)
- KNSTRN (kinetochore localized astrin (SPAG5) binding protein)
- LRR1 (leucine rich repeat protein 1)
- MAFF (MAF bZIP transcription factor F)
- MAZ (MYC associated zinc finger protein)
- MCM10 (minichromosome maintenance 10 replication initiation factor)
- MIS18BP1 (MIS18 binding protein 1)
- MKI67 (marker of proliferation Ki-67)
- MYO3A (myosin IIIA)
- NDC80 (NDC80 kinetochore complex component)
- NEIL3 (nei like DNA glycosylase 3)
- NET1 (neuroepithelial cell transforming 1)
- NUF2 (NUF2 component of NDC80 kinetochore complex)
- NUSAP1 (nucleolar and spindle associated protein 1)
- PBK (PDZ binding kinase)
- PCLAF (PCNA clamp associated factor)
- PHF13 (PHD finger protein 13)
- PHF19 (PHD finger protein 19)
- PKMYT1 (protein kinase, membrane associated tyrosine/threonine 1)
- PLK1 (polo like kinase 1)
- PRC1 (protein regulator of cytokinesis 1)
- PRR11 (proline rich 11)
- PSRC1 (proline and serine rich coiled-coil 1)
- PTTG1 (PTTG1 regulator of sister chromatid separation, securin)
- RACGAP1 (Rac GTPase activating protein 1)
- RAD18 (RAD18 E3 ubiquitin protein ligase)
- RAD51 (RAD51 recombinase)
- RAD51AP1 (RAD51 associated protein 1)
- RAD54B (RAD54 homolog B)
- RGS3 (regulator of G protein signaling 3)
- RNF168 (ring finger protein 168)
- RRM2 (ribonucleotide reductase regulatory subunit M2)
- SACK1D (scaffolding CK1 anchoring protein D)
- SESN2 (sestrin 2)
- SGO1 (shugoshin 1)
- SHCBP1 (SHC binding and spindle associated 1)
- SKA1 (spindle and kinetochore associated complex subunit 1)
- SKA2 (spindle and kinetochore associated complex subunit 2)
- SKA3 (spindle and kinetochore associated complex subunit 3)
- SLC7A1 (solute carrier family 7 member 1)
- SLF1 (SMC5/6 complex localization factor 1)
- SLF2 (SMC5/6 complex localization factor 2)
- SMTN (smoothelin)
- SPAG5 (sperm associated antigen 5)
- SPC25 (SPC25 component of NDC80 kinetochore complex)
- STC2 (stanniocalcin 2)
- SUV39H1 (SUV39H1 histone lysine methyltransferase)
- TNFRSF12A (TNF receptor superfamily member 12A)
- TOP2A (DNA topoisomerase II alpha)
- TPX2 (TPX2 microtubule nucleation factor)
- TROAP (trophinin associated protein)
- TYMS (thymidylate synthetase)
- UBE2C (ubiquitin conjugating enzyme E2 C)
- UBE2S (ubiquitin conjugating enzyme E2 S)
- UBE2T (ubiquitin conjugating enzyme E2 T)
- UHRF1 (ubiquitin like with PHD and ring finger domains 1)
- USP37 (ubiquitin specific peptidase 37)
- WDR76 (WD repeat domain 76)
- ZSCAN32 (zinc finger and SCAN domain containing 32)
- ZWINT (ZW10 interacting kinetochore protein)
